Carbidopa (monohydrate)_PANC-1
Homo sapiens, Harmonizome dataset Tahoe Therapeutics Tahoe 100M Perturbation Atlas

Carbidopa (monohydrate) perturbation in PANC-1 cell line (Tahoe Therapeutics)

Set type: drug perturbation
Association: gene-drug perturbation associations by differential expression of gene following drug perturbation
Measurement: gene expression by RNA-seq

Increased expression (100):
AKAP12 UACA VIM KCNMA1 SERPINE1 FNDC3B TRIO PLOD2 ITGA2 SEPTIN9 DST SMAD3 TBC1D8 AFAP1 PABPC1 ZNF292 MYOF EEPD1 KTN1 CDK19 P4HA1 ACTN4 ERRFI1 SDK1 SPATS2L
RERE ANGPTL4 FOSL1 PTK2 GPRC5A LRRFIP1 KCNQ5 ITPR2 ZNF638 AKT2 MED13L BIRC3 SNX14 ASAP2 RTN4 FBXO17 EGFR DHX32 NAV2 CDCP1 PITPNC1 FBL XPO1 MYBL1 MACF1
SBF2 PKM REV3L WNK1 ASPH ACTR2 YAP1 RNF220 PRELID2 TANC2 IMMP2L PDIA3 KMT2E IGF2BP3 PNISR NHSL1 OGA JMJD1C PHLDA1 KMT2A ATXN1 TNS3 TAF15 CD109 TMEM123
PDE3B ANKRD11 THOC2 SMG1 DCBLD1 FMNL2 MEF2A CEP170 CCDC88A PGK1 YEATS2 ATRX CENPF NUCKS1 EIF4G3 SYNJ2 UTRN SLC35F3 ERO1A ZNF780B PPFIBP1 SKIC3 HSPG2 PDE10A BABAM2

Decreased expression (100):
- VCL (vinculin)
- RPS16 (ribosomal protein S16)
- GAPDH (glyceraldehyde-3-phosphate dehydrogenase)
- HSPA5 (heat shock protein family A (Hsp70) member 5)
- EGR1 (early growth response 1)
- FTH1 (ferritin heavy chain 1)
- RPLP0 (ribosomal protein lateral stalk subunit P0)
- FTL (ferritin light chain)
- ITGB1 (integrin subunit beta 1)
- ARIH1 (ariadne RBR E3 ubiquitin protein ligase 1)
- TMSB10 (thymosin beta 10)
- PSMC4 (proteasome 26S subunit, ATPase 4)
- LOC112694756 (uncharaterized LOC112694756)
- TPT1 (tumor protein, translationally-controlled 1)
- SLC7A11 (solute carrier family 7 member 11)
- MORF4L2 (mortality factor 4 like 2)
- MYO1E (myosin IE)
- RAB7A (RAB7A, member RAS oncogene family)
- EXT1 (exostosin glycosyltransferase 1)
- NCEH1 (neutral cholesterol ester hydrolase 1)
- H1-0 (H1.0 linker histone)
- RPL35A (ribosomal protein L35a)
- EIF3H (eukaryotic translation initiation factor 3 subunit H)
- NPM1 (nucleophosmin 1)
- SPRED2 (sprouty related EVH1 domain containing 2)
- ARL6IP1 (ARL6 interacting reticulophagy regulator 1)
- EIF1 (eukaryotic translation initiation factor 1)
- RSU1 (Ras suppressor protein 1)
- ACTG1 (actin gamma 1)
- RPL12 (ribosomal protein L12)
- XRCC5 (X-ray repair cross complementing 5)
- SF3B2 (splicing factor 3b subunit 2)
- ZSWIM6 (zinc finger SWIM-type containing 6)
- PMM2 (phosphomannomutase 2)
- ATF6 (activating transcription factor 6)
- RAD21 (RAD21 cohesin complex component)
- HDLBP (high density lipoprotein binding protein)
- RSL1D1 (ribosomal L1 domain containing 1)
- NUP98 (nucleoporin 98 and 96 precursor)
- ASNS (asparagine synthetase (glutamine-hydrolyzing))
- ARF1 (ARF GTPase 1)
- CAPZB (capping actin protein of muscle Z-line subunit beta)
- EPC2 (enhancer of polycomb 2)
- INTS6 (integrator complex subunit 6)
- NPC1 (NPC intracellular cholesterol transporter 1)
- BMP6 (bone morphogenetic protein 6)
- NABP1 (nucleic acid binding protein 1)
- USP15 (ubiquitin specific peptidase 15)
- ATF3 (activating transcription factor 3)
- BRD2 (bromodomain containing 2)
- MARS1 (methionyl-tRNA synthetase 1)
- ZNF644 (zinc finger protein 644)
- HMGB2 (high mobility group box 2)
- NUP58 (nucleoporin 58)
- PDLIM5 (PDZ and LIM domain 5)
- HDAC9 (histone deacetylase 9)
- UBR4 (ubiquitin protein ligase E3 component n-recognin 4)
- RRP12 (ribosomal RNA processing 12 homolog)
- RPL4 (ribosomal protein L4)
- KLF7 (KLF transcription factor 7)
- SMURF2 (SMAD specific E3 ubiquitin protein ligase 2)
- RPL35 (ribosomal protein L35)
- MARCHF6 (membrane associated ring-CH-type finger 6)
- NME2 (NME/NM23 nucleoside diphosphate kinase 2)
- GNL2 (G protein nucleolar 2)
- ZFAND3 (zinc finger AN1-type containing 3)
- MAPK8 (mitogen-activated protein kinase 8)
- CALU (calumenin)
- ARF4 (ARF GTPase 4)
- CRY1 (cryptochrome circadian regulator 1)
- WDR45B (WD repeat domain 45B)
- COTL1 (coactosin like F-actin binding protein 1)
- ACSL4 (acyl-CoA synthetase long chain family member 4)
- BMAL2 (basic helix-loop-helix ARNT like 2)
- FN1 (fibronectin 1)
- DRAP1 (DR1 associated protein 1)
- RPLP1 (ribosomal protein lateral stalk subunit P1)
- IARS1 (isoleucyl-tRNA synthetase 1)
- AHNAK2 (AHNAK nucleoprotein 2)
- COPA (coat protein complex I subunit alpha)
- GOLT1A (golgi transport 1A)
- DDIT3 (DNA damage inducible transcript 3)
- KDM3A (lysine demethylase 3A)
- RPS5 (ribosomal protein S5)
- RPL13A (ribosomal protein L13a)
- S100A10 (S100 calcium binding protein A10)
- SCD (stearoyl-CoA desaturase)
- JUN (Jun proto-oncogene, AP-1 transcription factor subunit)
- SERINC1 (serine incorporator 1)
- CLINT1 (clathrin interactor 1)
- JAK1 (Janus kinase 1)
- RAB22A (RAB22A, member RAS oncogene family)
- RPL34 (ribosomal protein L34)
- CAVIN1 (caveolae associated protein 1)
- MYSM1 (Myb like, SWIRM and MPN domains 1)
- CLTC (clathrin heavy chain)
- CLTA (clathrin light chain A)
- NOLC1 (nucleolar and coiled-body phosphoprotein 1)
- FERMT2 (FERM domain containing kindlin 2)
- PPP1R10 (protein phosphatase 1 regulatory subunit 10)
